# 7d AJM

Organism: Rattus norvegicus
Source: Enrichr library TG GATES 2020
Set type: genes differentially expressed in rat or human cells and tissues after a compound
Resource: https://toxico.nibiohn.go.jp/english/

Genes (261):
Parva Bcas3 Hnrnpd Hebp2 Slc1a2 Dguok Qrich1 Npffr1 Herc6 Pcca Trappc9 Polr1a Eml2 Wdr43 Mthfr Sp140 Ppm1l Rbpj Aplp2 Eppk1 Zfp608 Ranbp17 Me3 Immp2l Aig1
Spa17 Vxn Ctps1 Agxt2 Hsd3b7 Pmp22 Sbspon Aqp7 Rbp2 Nme4 Gpx2 Rbp7 LOC100912449 Arb2a Unc5cl Fsd1l Otud4 Hamp Thrsp Oaf Fam180a Nfe2l2 Arhgef10 Csrp1 Zfp612
Vps13b Sec63 St6galnac4 Lmo7 Rgs3 Eeig2 Stbd1 Scfd2 Med13 Ugt2b1 Mdm4 Cyp26a1 Stac3 Large1 Atp2b2 Pamr1 Adgrg2 Ahctf1 Reep2 Nemf Ier3 Cyria Aen Scamp5 Acot9
Pprc1 Caprin2 Eda Rhof Zfp717 Npdc1 Plin2 Bbs9 Cpsf2 Anapc2 Alas1 Tceal1 Ptgr2 Pik3c2g Ephx1 Slc16a10 Ptgis Cd93 C11h21orf91 Mgmt Tnfrsf9 Cd8a Rabep1 Sult2b1 RGD1559600
Mybl1 Foxh1 Serpina7 Yeats4 Qtman Mogat2 Nfatc2 Chchd6 Nhej1 Gclm Clybl LOC102546784 Anxa2 Rdh5 Stmn3 Ccng1 Akr7a3 Lepr Tmem140 Pogz Dab1 Mmd2 Dennd1a LOC100912041 Arsa
Rhoa Stx8 Cpq Pwwp2a Fhit Greb1l Slc44a4 Cyp17a1 Pmm1 Tmem106b Gpr68 Hemgn Pparg Epha3 LOC100911033 H6pd Lama5 Cd276 Slco3a1 Slc4a1 Tmem163 Wwox Zfp770 P2rx7 Kansl3
Ftsj3 Fabp5 Pkib Eif4e3 Zfp933 Macrod1 Prss36 Scd Agpat3 Nbas Upk1b Fgf1 Mga Atp6v1d Bst2 Urad R3hdm2 Acyp2 Atg10 RT1-CE5 Isg20 Slc25a21 Rad23b Inmt Ugt2b34l1
Cyfip2 Ide Smyd3 Dis3l2 Cited2 Myof Kin Acss2 Id4 Jund Mideas Rybp Arhgef37 Apoa4 Cxcl12 Tff3 Epcam Klrg1 Abtb3 Ptgr1 Mx1 Cpap Fars2 Cadps2 Slco1a6
Ddhd1 Sgcb Sgf29 Cdkn1a LOC100910660 Pald1 Aldh1a1 Slc25a45 Hsd17b7 Thyn1 Cdc23 Pggt1b Gcdh Nrg1 Pkdcc Prodh1 Cyp26b1 Lig4 Reck Hacd1 Rad51b Dnajb6 Sugct Sult1c2a Zbtb34
Wfdc3 Mical3 Reep6 Prelid2 Mmp15 Cdkl4 Rnf141 Tmem9 Itga6 Casp3 Atp8b4 Adora2b Ppic Cmss1 Ankrd33b Slc39a11 Irs3 Pbsn Dpyd Krt4 Etfbkmt Ccnd1 Anxa7 Nrcam Slco1a4
Ifrd1 Syne2 Mims1 Tmem184c Sri Siral2 Tfrc Ppil4 Fzd1 Adh4 C17h5orf24
